Gene list: Fenoprofen-52 mg/kg in Corn Oil-Rat-Kidney-1d
Species: Rattus norvegicus
Database: Enrichr library DrugMatrix
Set type: genes differentially expressed in rat or human cells and tissues after a compound
Resource: https://ntp.niehs.nih.gov/drugmatrix/

Up-regulated or higher (298):
Abcb6, Abcd3, Acaa1b, Acaa2, Acadl, Acadm, Acads, Acadvl, Acox1, Acsl1, Acsl3, Acta2, Acyp1, Adh1c, Adhfe1, Adi1, Adora3, Adtrp, Auh, Aif1, Aifm1, Ak2, Akr7a3, Anapc2, Anp32a,
Apcs, Apoo, Arf4, Arfgef1, Arid2, Arpc1a, Atp5f1c, Atp5mc1, Atp5mf, Atp5pb, Atp5po, Atp6v1f, Bex3, Brk1, C1h11orf58, C1qb, C5h1orf210, Calb1, Calm2, Cdv3l1, Cept1, Chd1l, Chst10, Cib1, Clec4a3,
Clpp, Cltrn, Cmbl, Cmc1, Col6a3, Commd6, Comt, Cox17, Cox7b, Cpt1a, Crat, Ctnnbl1, Ctsd, Cubn, Cyp2e1, Decr1, Defb1, Dlat, Dnajc15, Dpp7, Eci3, Egf, Ehhadh, Eif3h, Eif4a1,
Eif5b-ps1, Emc3, Enpep, Ephx1, Ephx2, Etfb, Ezr, Fahd2a, Fbp1, Fbxw5, Fgf9, Fmc1, Ftcd, Fth1, Fuca1, Fxyd2, G6pc1, Gclm, Gdi2, Ggh, Gk, Glod5, Glyatl2, Gnpnat1, Gpx2,
Gpx3, Grpel1, Gsr, Gsta2, Gstm1, Gstp1, Hadh, Hadhb, Hddc3, Herpud1, Hmga2, Hmgb1, Hprt1, Hrg, Hsd17b10, Hspa5, Hspe1, Ibsp, Ifngr1, Ift38, Immt, Inhbe, Inmt, Irak1, Itgb1,
Itprid2, Ivns1abp, Kcna2, Kdelr2, Khk, Pnp, Lactb2, Lamp1, Lcn2, Ldha, Ldhal1, Ldhb, Lmbrd1, LOC103690178, LOC690109, Lrpprc, Lsm3, Lypla2, Lyz2, Manf, Mcrip2, Mgp, Mgst1, Mmp14, Mpst,
Mrpl18, Mrpl28, Mrpl32, Mrps30, Mrps35, Mtarc1, Mtarc2, Mxd4, Nat8f3, Ncbp1, Ndel1, Ndufa10l1, Ndufa5, Ndufb11, Ndufb8, Ndufv2, Nek9, Nfe2l2, Nlgn2, Nomo1, Npc2, Nr1h3, Nudt7, Odc1, Ola1,
Os9, Ostf1, Palm2akap2, Pcca, Pck1, Pdcd6ip, Pdia3, Pdrg1, Pecr, Pex11a, Pgcka1, Plaat3, Plpbp, Polr2f, Popdc2, Ppcs, Ppp2ca, Ppp2cb, Prdx1, Prodh2, Prxl2b, Psma2, Psma4, Psma5, Psma6,
Psmb3, Psmc1, Psmd6, Ptcd3, Pxmp2, Rack1, Ran, Rangrf, Rarres2, Rbm39, Rbm8a, Rbp1, Rdh16, Ren, Retsat, RGD1564906, RGD1565157, Rhcg, Rida, Rnasek, Rnaset2, Rnf128, Rnf19a, Rpl10, Rpl10a,
Rpl29, Rpl32, Rpl39, Rpl6, Rps11, Rps15, Rps19, Rps20, Rps3a, Rps6, Rps7-ps20, Rps8, Rpsa, Rraga, Rsl1d1, S100a9, Sdc2, Sec23b, Selenow, Sephs1, Shmt2, Skic8, Slc22a1, Slc22a12, Slc25a20,
Slc25a30, Slc25a4, Smad5, Smim7, Snrpel1, Sod1, Spag9, Sparc, Spcs3, Spp1, Spp2, Sptbn1, Srrm2, Srsf11, Suclg1, Sult1c2a, Swi5, Tacr1, Tbce, Tfrc, Tgm2, Tgoln2, Thbs4, Timm8a1, Tmed2,
Tmed9, Tmem14c, Tmem150a, Tmem205, Tmem252, Tmem82, Tollip, Trak1, Trpm7, Txn1, Ubqln1, UGT1A6, Ugt2b15, Uqcc2, Uqcrc2, Uqcrh, Uso1, Vdac3, Vegfa, Vim, Vnn1, Washc3, Wdr1

Down-regulated or lower (302):
Bloc1s2, Pgap6, Ctsh, Dexi, Sptlc1, Ybx3, Tceal8, Park7, Exosc5, Mpp1, G6pd, Cxxc5, RGD1561181, Atp6ap2, Folr1, Pts, Slco1a8, Smagp, Cnot2, Pgk1, Asic3, Rtl8a, Tmem183a, Zfp541, Ndufs7,
Ndufb10, Sdhb, Cdo1, Clcc1, Ube2z, Ube2l3, Rin2, Bkgd, Plbd2, Smim14, Abhd14b, Ammecr1l, Atp5mc2, Snw1, Macrod1, Akr1a1, Ahcy, Uba2, Gfra3, Cstb, Tpm4, Mrps25, Zfp746, Wdr13, Tmem256,
Tubb4b, Kgd4, Pyroxd2, Sert1, Lamtor4, Krt7, Trappc2, Grhpr, LOC100910973, Slc6a18, Pacc1, Ndufb7, Slc22a18, Maf, Rere, Amfr, Rhot1, Mrps5, Mrps24, Ddx6, Cdc50a, Echdc2, Cfl1, Oxa1l, Slc19a1,
Wls, Ca2, RT1-Da, Gc, Csde1, Emc2, Ldhd, Slc35b4, Hcfc1r1, Lsm14a, Pttg1ip, Ankrd10, Eif5, Pmm2, Mpc1, Spats2, Dhrs11, Ypel3, Eef1b2, LOC685548, Kiaa1191, Sumo3, Slc7a12, Ogt, Espn,
Hspa8, Sft2d1, Anxa1, Lamtor1, Degs1, Rbbp6, Aadat, Cisd1, Tspan3, Sub1, Kctd6, Stmn1, Anp32e, Atp5mc3, Tpt1, Eif4g2, Sf3b2, St3gal6, Cryz, H1f0, Osgin1, Prdx2, Gucy1b2, Mbd3, Rnf10,
Zeb1, Cops9, Chd4, Picalm, Thada, Fbh1, Prkar2a, Anapc5, Trim28, Tatdn2, Cul3, Inpp5f, Ak3, Dhrs1, Zfp330, Aldh6a1, Rpl23, Ndufb5, Sdhd, Trappc1, Slc17a5, Adprs, Msrb1, Morc3, Bnip3l,
Sypl1, Timm13, Mat2b, Serf2, Gclc, Atp5f1a, G0s2, Dnpep, Fmo1, Tmem50b, Bckdk, Cdk1, Skap2, Hbs1l, Pfdn1, Napa, Atp1b1, Manba, Plpp2, Acss2, Naxd, C13h1orf115, Ctdsp1, Cnpy3, Anpep,
Pi4kb, Tprg1l, Ing4, Myadm, Mrps18a, Cox19, Tmem147, Thnsl2, Vps26a, Churc1, Plac8, Cops4, Hibadh, Adss2, LOC302085, Septin4, Abcf2, Rmnd5a, Pfdn5, Clp1, Umod, Itm2c, Oxnad1, Apoe, Tm9sf2,
Snx3, Txnip, Larp4b, Coa5, Dio1, Nedd4, Syvn1, Cox7a2l, Ccni, Tnfsf12, Ethe1, Micos10, Mpnd, Plau, Rab29, Cpeb4, Tsen34, Psme1, Hao2, Dusp7, Pabir1, Dapk1, Trim35, Galnt11, Sostdc1,
Dus1l, Haus4, Anapc15, Rbm17, Dram2, Acy1, Cp, Prph, Wbp2, Rbpms2, Ncln, Dcxr, Slc2a5, Ccng1, Gbe1, Gal, Arl2bp, Lrpap1, Wfdc2, Otud4, Gatm, Slc3a1, Pkig, Actl6a, Slc22a2,
Get4, Slc38a2, Crtap, Glul, Cycs, Camk2n1, Stmp1, Ankmy2, Selenof, Cndp1, Aspa, Cpne3, Igfbp5, Ppp1r1b, Tmt1a, Cdh1, Nit1, Bzw1, Prc1, Phb2, Copa, Alas2, Selenop, Hoga1, S100a16,
Tcea3, Pole4, Atg101, Ces1c, Atp6v1c1, Tff3, Cmpk1, Mrps33, C17h6orf62-ps1, Fbxo9, Cd63, Nisch, Epcam, Tmed7, Atp6v0b, Maf1, Rab11a, Ndrg1, Gsta3, Nrep, Pccb, Farsb, Echs1, Erp29, Emb,
Zfand6, Gstt3
